# Master Cofactors Specification Singlefactor Rnaseq GSE159340 2

Organism: Homo sapiens
Source: Enrichr library RNAseq Automatic GEO Signatures Human
Set type: genes differentially expressed between conditions of a GEO RNA-seq study

Up-regulated or higher (250):
ACTA2, ADAM11, ADGRL3, AFAP1, AHNAK, AKAP6, AMOT, AMOTL2, ANK2, ANXA1, APCDD1, APLP1, ARHGAP21, ARHGEF17, ARL4C, ASIC1, ATAT1, ATP1A3, ATP2B1, ATP9A, BASP1, BCL7A, BMP4, BMP7, BTG2,
C14orf132, CACNB3, CACNG4, CADM1, CADM3, CADPS, CAPN2, CBLB, CCDC184, CCDC3, CD99L2, CDC25B, CDH11, CDH2, CDH6, CDKN1A, CHD7, CHGA, CHRNA3, CLSTN2, CNR1, CNTN2, COL11A1, COL12A1, COL2A1,
COL4A6, COLEC12, CPE, CRABP1, CRB2, CTNNA2, CTNND2, CXCR4, DACH1, DCC, DCX, DLL3, DMD, DNER, DOCK8, DPYSL4, DPYSL5, DST, DTX4, DUSP4, EBF3, EFNA5, EFNB1, EFNB2, EFR3B,
ELAVL3, ELAVL4, ENC1, EPB41L3, EPHA4, FAM219A, FAT1, FBN1, FBN2, FLNC, FLRT2, FLRT3, FN1, FRMD3, FST, FXYD6, GAP43, GDI1, GFRA1, GNG3, GPC2, GPC3, GPR153, GREB1, GREM1,
HAPLN1, HECTD4, HEG1, HP1BP3, ID4, IDS, IER3, IGDCC3, IGFBPL1, INA, INKA2, JAG1, KALRN, KIDINS220, KIF5A, KIFAP3, KLC1, L1CAM, LIMCH1, LRATD2, LRP2, LRRC4, LSAMP, LTBP1, LYPD1,
LZTS1, MACROH2A2, MAGED1, MANEAL, MAP1A, MAP1B, MAP2, MAP6, MAPK10, MAPK8IP2, MAPRE2, MAPT, MLLT11, MSI1, MVB12B, MXRA7, MYOF, NAPB, NCALD, NCAM1, NCAN, NDRG4, NEDD9, NEFL, NEFM,
NEO1, NES, NFASC, NGFR, NHLH2, NKD1, NLRP1, NNAT, NRG1, NRP1, NRP2, ONECUT2, PALLD, PARP6, PCBP4, PCDH7, PCDHGB6, PEG10, PGF, PHC2, PIK3R3, PLK2, PLXNA4, PPP1R17, PPP1R18,
PRSS23, PRTG, PTPRD, PTPRM, RAB6B, RALGDS, REEP1, RET, RGL1, RHOB, RHOU, RIMS3, ROBO2, RPRM, RTN1, RUFY3, RUNDC3A, RUSC2, S1PR3, SCD5, SCHIP1, SDK2, SEMA3C, SEMA6D, SEPTIN11,
SHISA6, SIPA1L2, SLIT2, SORBS2, SPOCK2, SPON1, SPTBN2, SPX, SRGAP3, SSBP2, SST, SSTR2, STMN2, STMN4, SULF1, SULF2, SYT11, TAGLN3, TANC2, TCAF1, TCF12, TENM4, TERF2IP, THSD7A, THSD7B,
TIMP3, TLE4, TMEFF2, TMEM132A, TMEM169, TMOD2, TNC, TPBG, TRAK1, TRIO, TSPAN11, TSPAN18, TTC3, TUBA1A, TUBB3, TUBB4A, TYMS, VASH1, VIM, WLS, WNT2B, XKR7, ZFTA, ZNF516, ZNF608

Down-regulated or lower (250):
AASS, ABHD12B, ACAP1, ADCY2, AK4, ALDH1B1, ALDOC, AP1M2, APOE, ARHGEF19, ATP2A3, B3GNT7, B4GALT4, C13orf42, CALB1, CAPG, CBR1, CBS, CCDC69, CD109, CD9, CDC50B, CDCA7L, CDH1, CDH3,
CERS4, CFAP95, CHST4, CLDN10, CLDN6, CLDN7, CNMD, COL14A1, COX7C, CPZ, CRIPTO, CRYM, CTSC, CTSH, CYB5R2, CYP2S1, DMKN, DNAJB6, DNASE2, DNMT3B, DPPA4, DSG2, DUT, EEF1A1, EIF2AK4,
ENPP1, EPCAM, EPHA1, ERBB2, ERRFI1, ERVMER34-1, ERVW-1, ESRP1, ESRP2, ETS1, F11R, F2RL1, FAM124A, FBXO2, FERMT1, FGFR4, FHIP1A, FKBP11, FLT1, FOXA3, FOXD3, FOXH1, FRAT2, FXYD5, FZD5,
FZD7, GAL, GCNT2, GFPT2, GLB1L3, GLMP, GNPDA1, GPR176, GPRC5B, GRHL2, GRID2, GRTP1, GSDMD, H1-0, HACL1, HAPLN3, HAS3, HERC5, HLA-C, HLA-DOA, HMOX1, HSD17B4, HSPD1, HSPE1, HTR7,
ICA1, IDH1, IDO1, IFITM1, IGFBP4, IGSF1, IMPA2, IQSEC2, IRF6, ITGB5, ITM2A, ITM2C, ITPK1, JADE2, KCNK5, KCNS3, KCTD14, KDR, KIAA0040, KLHDC7A, KLKB1, L1TD1, LAMC2, LARGE2, LARS1,
LCP1, LDHA, LITAF, LLGL2, LPAR3, LPCAT1, LPL, LTA4H, MAP7, MARVELD3, MBP, MEGF10, MFGE8, MMP25, MT1X, MTARC1, MTHFD1, MYH14, MYOZ3, NET1, NFE2L3, NLN, NMRK2, NMU, NPM1,
NPM3, NQO2, OAT, OSBPL10, PAIP2B, PAK1, PCDH1, PCK2, PCSK9, PDLIM1, PDPN, PDZD4, PGM1, PHC1, PIF1, PIM2, PIPOX, PLAAT3, PLEKHG6, PLP1, PLPP2, PODXL, POU5F1, PPM1H, PPP1R3B,
PPT1, PRCP, PRDM14, PROCR, PRSS8, PTMA, PYCARD, PYCR1, RAB17, RAC3, RARG, RARRES2, RASL12, RBM47, RBPMS2, RFLNB, RP11-10O17.1, RPL22L1, RPL39L, RPS3A, SACK1G, SCGB3A2, SCNN1A, SDC4, SEPHS1,
SIPA1, SLC18B1, SLC25A5, SLC29A1, SLC38A5, SLC39A14, SLC43A1, SLC6A6, SLC7A3, SLC7A8, SMPDL3B, SNRPN, SOCS1, SORD, SORL1, SPINT1, SPINT2, ST14, STOM, SYNGR2, SYT2, TENT5B, TERF1, TGIF1, THY1,
TMEM37, TMEM63A, TPST2, TRIM22, TRIM6, TRIML2, TRNP1, TTC39C, TUBA4A, TUNAR, UGP2, UGT3A2, UGT8, USP28, USP44, UST, VIL1, VRTN, VSIG10, VSNL1, ZDHHC22, ZFP42, ZNF398, ZNF788P, ZSCAN10

Study: GSE159340
